Gene list: Infusion Advancing Fusion Chimeric GSE56512 1
Species: Homo sapiens
Database: Enrichr library RNAseq Automatic GEO Signatures Human
Study: GSE56512
Set type: genes differentially expressed between conditions of a GEO RNA-seq study

Up-regulated or higher (250):
MSN, VTA1, TNFRSF10D, CENPBD1P, ELMO3, GTF2E2, MLF1, NR1H3, DSEL, MAGEA6, ZIC2, SRR, EFNA5, GRK1, KCND2, PRPS1, CAPN13, DSC2, JDP2, MPV17L, SLITRK3, ELMOD2, GINS4, SLC43A1, SERINC5,
UGT2B17, CCNG1, ZNF511, PRRG1, TMED8, ARHGEF26, NREP, MRPS27, SELENOM, BP-21264C1.1, NUDT16L2P, NCAM2, APOBEC3H, STK39, SH3BGRL, MME, TLE6, ERI2, TMEFF2, PRKACB, HPR, SLC39A10, SLC1A3, GPR63, SLC16A6,
RNF113A, CSAG3, TNFRSF10B, RCN3, PRAME, H2BC21, ZCCHC24, PGAM1, CBLN2, VIM, LIF, MKRN3, NLGN4X, BX004987.1, BNIP3L, CDIP1, MAGEA10, GULP1, IGF2BP3, PKNOX2, HOGA1, ZC4H2, ST3GAL1, BEX3, KLHL13,
GPR176, AFF3, RP11-241F15.1, CIART, RBM24, SNRNP48, BOLA1, RP11-475I24.9, HOXB9, SPATA18, ZNF597, PRKD1, ARHGAP19, HMOX1, SPATA6, AZGP1, ADGRG6, CSMD1, PIK3R3, ELL3, LUZP2, EFNA4, P4HA1, RNF125, C11orf71,
RP11-564D11.3, ROGDI, EPHA3, CYP11A1, PDK3, MMP16, EIF4EBP3, HSPB1, F8, AL078584.1, CDIPTOSP, NMRK1, NQO1, DGKH, TANC1, FAM86B1, DUXAP9, PPP2R2A, SSX2B, ZNF728, RYR2, TAFA4, ROBO1, MTMR8, SCNN1A,
SEMA6D, OSCP1, AC133551.1, BMAL2, SOX8, S1PR3, FN1, GPR158, PIK3CD, FADS2, MAGEA12, SORD, NRP1, CPS1, SLC7A11, ST8SIA4, HOMER1, PLXDC2, HLF, SERPINB5, RFLNB, MICA, WDR72, GPRASP2, PHAF1,
TNFRSF1A, USP10, ZNF454, ZBED8, GSPT2, CDCA7L, RP11-382M14.1, PCDHGA10, TNFRSF19, TRPS1, TRIM49D2, H2AC18, EFS, PDLIM1, FAM120C, DDB2, TENM1, SNX18P12, PABPC5, BLVRB, ITPRID2, ZP3, MPP2, DUSP23, KLK3,
TRAM1L1, CHP1, FBXL17, BAMBI, ZNF557, STXBP2, LASP1, SPRY3, RIPOR2, LYPD8, THNSL2, ALDOC, TMBIM1, LPAR3, HPS1, IMPA2, PCDHGB5, RARB, ZNF717, ATP2B4, HLA-DQB1, HSD11B2, GLDC, KLHL1, RP11-566K19.8,
LAPTM4B, AGA, PRR16, MAGEA2, TSC22D3, GPC4, MAGEA2B, QKI, TTI2, TBC1D7, LDAH, EPHA7, SIAE, PEG3, BNIP3, SLC22A3, VWA5A, KCNQ5, GNB4, MICU3, LDHA, MIPEP, FLVCR2, IFT70A, HOXC13,
MAGEA3, MBLAC2, ASNSP1, TMEM47, HLA-DMA, KCNMA1, ZDHHC7, SLC66A3, UGT2B11, EPOP, PDE10A, CDC14B, PTPRE, NUAK1, KLHL9, LONRF1, CRISPLD2, ETV1, ADPRHL1, TAGLN2, DGKB, DUSP4, COL4A5, ELAPOR2, NOMO3

Down-regulated or lower (250):
LNX1, CYP4X1, GNE, KCNQ3, RHOBTB3, ATOH8, TIAM1, CD24, GRPR, ANTXR2, KCNK3, FSTL1, XK, WNT2, LAMC2, RORB, NCALD, CRISPLD1, STEAP4, VGF, AMOTL1, ITM2A, CPLANE1, SUSD1, PEG10,
MYOF, ANXA1, ANKRD10, INSM2, KRT19, NEDD9, TGFB2, B3GALT5, S100A10, C8orf34, MAGEH1, TMTC1, PM20D2, BRSK2, ACP3, UNC13A, ST6GALNAC5, RGS4, MARK2, PLA2G4C, REG4, PHYHIPL, DNAJA4, CEMIP, GNG4,
STX1A, PKP1, SATB1, ME3, PTGES, SPRY4, CDO1, CAPRIN2, LGALS3, NME4, TLE4, MYBPC1, AC005077.14, GRIA2, AK5, AOX1, CSRP2, JAK1, NPY, FREM2, GNG2, HOXA13, CWH43, P2RY1, ADCY2,
TDRD1, LEF1, PRDM1, VTN, B3GAT1, SEMA3E, CADM1, FABP5, SYNE1, ATP2A3, MAP7D2, LPL, DPYD, STAT6, TCEA3, SPOCK1, SCGN, PHLDB2, FREM1, CTNND2, ATP1A3, SIM2, GPX3, SYNJ2, ATP8A1,
DST, LAMB1, STMN3, EPHB6, CYP1B1, GALC, SCN3B, RAB39A, PLA2G2A, THBS1, AKT3, CPLX2, PLA1A, GREM1, CCSER1, RIMS2, BAIAP2L2, CYP7B1, LRTM2, CD44, CUX2, RIMBP2, FMN1, SCUBE2, SLC35D1,
IRS2, ERG, CLU, LRATD1, DENND2D, SCG3, CLPTM1, ENG, SYK, SV2B, ARHGDIB, INA, TMC5, TMEM121B, SMPD3, ARAP3, PREX1, SLC25A43, ALB, ARHGEF7, CACNA1B, PRLR, RP3-403A15.5, SPTSSB, FAM135A,
FBLN2, POGLUT3, CADPS, SCAMP5, B3GNT5, TGM2, PTPRN2, CAMKV, PLTP, CRYBG1, AMER3, ATCAY, TMEM178B, B3GALNT1, DAPK1, OLFM1, PPP1R3C, CCN3, SEZ6, NRCAM, DSC3, PLA2G7, FAM110B, PLD6, TRIB1,
DIRAS2, A1CF, IGFBP3, NRXN3, RAI2, GPR149, HOXA10, CHN1, GDAP1, NAALAD2, HCAR1, TRGV9, SYTL2, KCNH6, SLC3A1, INSM1, ALDH1A1, CHGA, LMO7, NSG2, PAX5, ABLIM3, QPCT, ELAPOR1, FOS,
FBP1, TFCP2, VSTM2A, ACSL5, PCDHB10, CYP4F8, FARP1, DRD2, RASGRF1, SMARCA1, UCHL1, ALDH7A1, TMEM45B, TNFRSF14, ZMYM3, ADD2, PAPSS2, ATP8A2, AP3B2, CHGB, SHH, SPTBN1, FRMD4A, MID1, BMP7,
ACE, BACE2, DZIP1, FZD4, CLSTN2, CENPV, CD109, SLC17A4, ID1, SLC4A10, ADGRL2, TMEM26, TRPM8, SLC23A2, NRXN1, RTL8B, SLC15A2, ANXA3, CNN3, ADAMTSL1, RERE, SH3PXD2A, AQP3, XKR7, SLFN13
